# 5162773-892

Organism: Homo sapiens
Source: Harmonizome dataset CMAP Signatures of Differentially Expressed Genes for Small Molecules
Set type: small molecule perturbation
Association: gene-small molecule associations by differential expression of gene following small molecule perturbation
Measurement: gene expression by microarray

Increased expression (99):
- ACVR1B (activin A receptor type 1B)
- AKR7A3 (aldo-keto reductase family 7 member A3)
- ANKRD6 (ankyrin repeat domain 6)
- APBB2 (amyloid beta precursor protein binding family B member 2)
- APOM (apolipoprotein M)
- ARHGEF4 (Rho guanine nucleotide exchange factor 4)
- ATRX (ATRX chromatin remodeler)
- AURKA (aurora kinase A)
- B3GALNT1 (beta-1,3-N-acetylgalactosaminyltransferase 1 (Globoside blood group))
- BCORL1 (BCL6 corepressor like 1)
- BHLHE40 (basic helix-loop-helix family member e40)
- BICD1 (BICD cargo adaptor 1)
- CACYBP (calcyclin binding protein)
- CAMK2B (calcium/calmodulin dependent protein kinase II beta)
- CDC73 (cell division cycle 73)
- COL1A1 (collagen type I alpha 1 chain)
- COMT (catechol-O-methyltransferase)
- CSPP1 (centrosome and spindle pole associated protein 1)
- CSTF2T (cleavage stimulation factor subunit 2 tau variant)
- DNMT3A (DNA methyltransferase 3 alpha)
- DPYSL4 (dihydropyrimidinase like 4)
- DTNA (dystrobrevin alpha)
- DTX2P1-UPK3BP1-PMS2P11 (DTX2P1-UPK3BP1-PMS2P11 readthrough, transcribed pseudogene)
- EIF2AK1 (eukaryotic translation initiation factor 2 alpha kinase 1)
- ENC1 (ectodermal-neural cortex 1)
- ENPEP (glutamyl aminopeptidase)
- ENTREP1 (endosomal transmembrane epsin interactor 1)
- EPHB2 (EPH receptor B2)
- EPN3 (epsin 3)
- FAS (Fas cell surface death receptor)
- FGF23 (fibroblast growth factor 23)
- FNDC3A (fibronectin type III domain containing 3A)
- FRS2 (fibroblast growth factor receptor substrate 2)
- GNA13 (G protein subunit alpha 13)
- GNAS (GNAS complex locus)
- GPATCH2L (G-patch domain containing 2 like)
- GPD2 (glycerol-3-phosphate dehydrogenase 2)
- GPR27 (G protein-coupled receptor 27)
- GRM8 (glutamate metabotropic receptor 8)
- GTF3C5 (general transcription factor IIIC subunit 5)
- HLA-DQB1 (major histocompatibility complex, class II, DQ beta 1)
- ITGB4 (integrin subunit beta 4)
- KIF25 (kinesin family member 25)
- KLF4 (KLF transcription factor 4)
- KLHL21 (kelch like family member 21)
- KPTN (kaptin, actin binding protein)
- LIN7A (lin-7 cell polarity scaffold A)
- LINC00339 (long independently transcribed non-coding RNA 339)
- LPP (LIM domain containing preferred translocation partner in lipoma)
- LYRM9 (LYR motif containing 9)
- MAP3K5 (mitogen-activated protein kinase kinase kinase 5)
- MAPRE1 (microtubule associated protein RP/EB family member 1)
- MDM4 (MDM4 regulator of p53)
- MED14 (mediator complex subunit 14)
- METTL16 (methyltransferase 16, RNA N6-adenosine)
- MPP2 (MAGUK p55 scaffold protein 2)
- NAGPA (N-acetylglucosamine-1-phosphodiester alpha-N-acetylglucosaminidase)
- NBPF10 (NBPF member 10)
- NCOA2 (nuclear receptor coactivator 2)
- NEBL (nebulette)
- NEK2 (NIMA related kinase 2)
- NFKBIL1 (NFKB inhibitor like 1)
- OTUD4 (OTU deubiquitinase 4)
- PARD6B (par-6 family cell polarity regulator beta)
- PATJ (PATJ crumbs cell polarity complex component)
- PHLDA1 (pleckstrin homology like domain family A member 1)
- PHLDB1 (pleckstrin homology like domain family B member 1)
- PIK3CB (phosphatidylinositol-4,5-bisphosphate 3-kinase catalytic subunit beta)
- PLEKHF1 (pleckstrin homology and FYVE domain containing 1)
- PLK4 (polo like kinase 4)
- PPP4R3B (protein phosphatase 4 regulatory subunit 3B)
- PRAF2 (PRA1 domain family member 2)
- PTPRA (protein tyrosine phosphatase receptor type A)
- RBBP9 (RB binding protein 9, serine hydrolase)
- REEP2 (receptor accessory protein 2)
- RNF126P1 (ring finger protein 126 pseudogene 1)
- RPS28 (ribosomal protein S28)
- RRBP1 (ribosome binding protein 1)
- RUFY2 (RUN and FYVE domain containing 2)
- SCAMP1 (secretory carrier membrane protein 1)
- SCCPDH (saccharopine dehydrogenase (putative))
- SHANK2 (SH3 and multiple ankyrin repeat domains 2)
- SIDT2 (SID1 transmembrane family member 2)
- SLC35C1 (solute carrier family 35 member C1)
- SLC4A4 (solute carrier family 4 member 4)
- SLC6A14 (solute carrier family 6 member 14)
- SORT1 (sortilin 1)
- SSPN (sarcospan)
- STAT1 (signal transducer and activator of transcription 1)
- STX16 (syntaxin 16)
- THBS3 (thrombospondin 3)
- TMSB15A (thymosin beta 15A)
- VAX2 (ventral anterior homeobox 2)
- WDR62 (WD repeat domain 62)
- XRCC4 (X-ray repair cross complementing 4)
- ZMYM2 (zinc finger MYM-type containing 2)
- ZNF350 (zinc finger protein 350)
- ZNF43 (zinc finger protein 43)
- ZNF76 (zinc finger protein 76)

Decreased expression (98):
ACSF2, AKIP1, ALPK1, AMPD2, ANKRD40, ARFGAP1, ARHGEF16, ARHGEF5, ARID4A, ARMC6, ASPHD1, BAHCC1, BBC3, BFSP1, BTBD2, C1GALT1, C22orf46P, CEBPA, CLCF1, CLSPN, CYP4F11, DND1, DRC8, DSE, DSPP,
FAM30A, FBXW12, FCHSD2, FGGY, FLJ22184, FPGS, GUSBP3, HOOK1, IFT140, ITGA3, KDM5C, KDM8, KIAA0319L, LIME1, LIN7B, LRRC37A2, LY6D, MAP1S, MCOLN1, MED15, MED9, METRN, MINDY3, MTSS2, MUL1,
NAG18, NDE1, NDST2, OSMR, PCBP4, PHACTR4, PLCXD1, PLEKHB1, PLEKHM2, PLPPR2, PPT2, PSKH1, RAB33B, RBL1, RHOBTB2, RPL23AP7, RPS6KA1, RTL10, SCN1B, SCUBE2, SEMA4A, SKA1, SLC12A8, SLC25A28, SLC2A8,
SLC9A2, STX5, SUZ12P1, TARP, TICAM1, TM7SF3, TMC5, TMPRSS4, TRIM5, TSSC4, TTLL1, USB1, USP36, XAB2, XRCC3, XYLT2, ZFP30, ZNF428, ZNF432, ZNF516, ZNF580, ZNF665, ZNF675
